GSE101239 3 V 6 VALPROIC ACID MOUSE
Mus musculus, Enrichr library RummaGEO DrugPerturbations 2025

Study: GSE101239
Set type: genes differentially expressed after treatment with a drug or compound
Resource: https://rummageo.com/

Up-regulated or higher (17):
- Henmt1 (HEN1 methyltransferase homolog 1 (Arabidopsis))
- Acmsd (amino carboxymuconate semialdehyde decarboxylase)
- Pcdh15 (protocadherin 15)
- Kcnk4 (potassium channel, subfamily K, member 4)
- Zfp462 (zinc finger protein 462)
- Vsig10 (V-set and immunoglobulin domain containing 10)
- Dpyd (dihydropyrimidine dehydrogenase)
- Tomt (transmembrane O-methyltransferase)
- Gjc3 (gap junction protein, gamma 3)
- Pof1b (premature ovarian failure 1B)
- Zdhhc21 (zinc finger, DHHC domain containing 21)
- B3gat1 (beta-1,3-glucuronyltransferase 1)
- Kank1 (KN motif and ankyrin repeat domains 1)
- Htr6 (5-hydroxytryptamine (serotonin) receptor 6)
- Ostf1 (osteoclast stimulating factor 1)
- Nrcam (neuronal cell adhesion molecule)
- Acvr1c (activin A receptor, type IC)

Down-regulated or lower (34):
- Aspa (aspartoacylase)
- Ssc5d (scavenger receptor cysteine rich family, 5 domains)
- Cdk18 (cyclin dependent kinase 18)
- Cct6b (chaperonin containing TCP1 subunit 6B)
- Muc1 (mucin 1, transmembrane)
- Pomc (pro-opiomelanocortin-alpha)
- Mdk (midkine)
- Ccdc150 (coiled-coil domain containing 150)
- Rnf125 (ring finger protein 125)
- Selenop (selenoprotein P)
- Lrp2 (low density lipoprotein receptor-related protein 2)
- Havcr2 (hepatitis A virus cellular receptor 2)
- Plin1 (perilipin 1)
- Cd109 (CD109 antigen)
- Ptgs1 (prostaglandin-endoperoxide synthase 1)
- Chst9 (carbohydrate sulfotransferase 9)
- Cimip2b (ciliary microtubule inner protein 2B)
- Ulbp1 (UL16 binding protein 1)
- Efcab10 (EF-hand calcium binding domain 10)
- Bcl2l1 (BCL2-like 1)
- Prdm8 (PR domain containing 8)
- Mpp4 (membrane protein, palmitoylated 4 (MAGUK p55 subfamily member 4))
- Hcn4 (hyperpolarization-activated, cyclic nucleotide-gated K+ 4)
- Mgam (maltase-glucoamylase)
- Cntn2 (contactin 2)
- Casq1 (calsequestrin 1)
- Wdfy4 (WD repeat and FYVE domain containing 4)
- Foxn4 (forkhead box N4)
- Rhod (ras homolog family member D)
- Pld6 (phospholipase D family member 6)
- Isg20 (interferon-stimulated protein)
- Ribc1 (RIB43A domain with coiled-coils 1)
- Tmem215 (transmembrane protein 215)
- Tymp (thymidine phosphorylase)
